Organism: Homo sapiens
Source: Harmonizome dataset LINCS L1000 CMAP Chemical Perturbation Consensus Signatures
Set type: small molecule perturbation
Association: gene-small molecule associations by differential expression of gene following small molecule perturbation
Measurement: gene expression by L1000 assay

Increased expression (267):
PLK1, NUSAP1, CNDP2, HMMR, GLDC, KIF14, CDC25B, ENPEP, CNR2, RPL10L, CA12, AURKA, MED7, SHCBP1, SEC61G, SCIN, ASPM, FST, CDC20, HJURP, USE1, XIC, CENPF, CENPA, LSM5,
PSPH, ZDHHC6, MMP7, DOCK5, GYPC, SLC3A1, KIF20A, REXO5, GTSE1, ADAM10, KIF23, TMEM45A, NR1H4, HPGD, NDC80, TRIM38, VAMP8, PCK2, TMEM267, ID4, DNAL4, ARL6IP1, FAM114A2, CAMK2N1, ANKRD13C-DT,
DTWD1, CENPE, NFYB, IFT22, ZNF117, MKI67, CARHSP1, FMO1, CDCA8, NUP62CL, NUPR1, HAO2, NEK2, ASCC1, CYP19A1, MT2A, PLSCR4, SFT2D2, ACSL4, GPATCH2L, CKAP2, NUCB2, DEPDC1, RACGAP1, TFAP2C,
FXYD2, TEX30, CEP55, SLCO4C1, EIF4EBP1, AK4, ZNF14, POLR3C, IREB2, TAF1B, LCMT1, KL, SLC22A6, STARD8, MICALL1, DNM1L, DLGAP5, POGLUT2, DCSTAMP, CDCA3, SSR2, MOCS2, BMAL1, PSG5, BUB1,
GABRR2, HTR6, COX11, MAP7D3, MCUB, MT1X, HAUS6, SLC13A1, MTHFD2, RSL1D1, SLC17A3, BBOX1, CDKN3, ERCC4, SEC63, MT1HL1, ROPN1B, RAP2B, NCAPG, ZNF286A, RWDD3, SLC6A20, KIF20B, OR2C1, PQBP1,
CRYAB, GBA3, TTK, LRCH4, KIF18A, SPINT2, SPC25, MR1, MINDY2, SULT1C2, CREB3L2, RPRM, APTX, KRT14, TCL1B, H1-3, PSG6, SARS1, ATAD5, KMO, KATNA1, BTN1A1, PNPLA4, FBP1, ETAA1,
ARHGEF10, MANF, KRT17, HSPA13, PPP2R3A, TM4SF4, ZMYM6, DAB2, PRAMEF11, PCGF1, PSMD9, PLCD1, IQCK, ZNF426, NDRG1, METTL9, LSM8, MYD88, SLC22A2, DYNC2LI1, RBKS, UPP1, DBF4B, CETN1, GDPD3,
CCDC198, BTF3P11, MED8, IRAG2, ITGB4, PSAT1, IRX4, EPCIP, FBXL2, CISH, PSG7, SAP30BP, THG1L, AMMECR1, HOMER3, SLC2A9, CDK14, TST, SERPINB5, ARHGEF2, TCHH, CFLAR, NUDT11, TLL2, RNF19A,
SLC7A11, SIX3, EPHA1, MT1G, SYT17, RPS17, AXIN1, CYP27B1, CITED2, TIMM9, ERI2, BHMT, FBXO22, STIL, SUPT3H, XRCC4, P4HB, AMIGO2, ABLIM3, TPBG, PNPLA3, HOXA1, UBE2C, SMCP, TMEM187,
WASF1, PTPN2, NPHS2, MAPKAPK5-AS1, GID4, B4GALT4, ADAP2, MAGOHB, KDM4A, DUS4L, KIF15, ACTMAP, HSD17B7, ZNF506, SLC3A2, CASP2, STS, BORA, CKS2, PDPN, SSR3, LARGE1, MCTS1, LRRC36, SLC29A3,
ALDH8A1, OSGIN2, ABHD5, CDSN, SAP30, C6orf15, DKK1, CCDC7, RGS13, PRELID3A, CKS1B, HLA-F-AS1, HOXC11, POT1, ZCCHC10, CENPI, TMEM53

Decreased expression (301):
EPHB2, GNAS, ARID4B, CYCS, PACSIN3, SLC25A3, NOS2, CNTNAP2, NLGN4Y, PCDHA10, SIX1, CASP10, ST8SIA5, GADD45G, MERTK, RFX5, RRAD, THAP11, SART3, GALNT2, SLC17A6, PANX1, CHRNG, NR1H2, PDE7B,
LAG3, SSTR2, SMAD7, NR4A1, LGR5, CCNE2, TLX1, CKMT2, TACC2, NECAB3, ACKR3, CCL24, LY6G6D, PRR5L, CD40, KRTAP1-3, VPS13B, PRKY, MLLT3, CAMTA1, KCNJ12, COL9A2, ADAM23, UCKL1, CSNK1G2,
SHOX2, HCN4, P2RY6, TUBA1C, CEACAM7, SNCG, TUBA1B, ADH6, SMPDL3B, ANO2, CEND1, SLC7A6, ATP1A2, WLS, DYNC2I1, MYH1, DDX3Y, HLA-A, CYP3A43, PPP2R5B, ZFHX3, LGSN, AMBRA1, ZNF787, IDE,
CCT2, DOK3, RFX1, ADH1C, OLFM1, GPC3, BEGAIN, PLAGL2, MORN1, ST8SIA3, KDM5D, NOS3, EGFL7, MAB21L2, CTAG2, IL5, RGS11, GUCY2C, RAB5B, STARD3, SPCS1, NTN3, PTP4A3, KCNK3, GRIK1,
KCND2, EIF1AY, GUCY2F, SPHK2, RNF43, DNAAF5, KPNA3, CFAP46, NAP1L4, TM9SF4, CKAP4, ASXL1, PIDD1, REG3A, PTPRD, STRN4, CLCN2, MECOM, LAPTM4B, ZNF783, CD302, CPNE7, CABP2, ABCC2, MAGEC1,
CDK2AP1, MATN4, IFI44L, FNDC11, GOT2, TNS2, EIF4G3, C1orf21, CFL1, CCNJL, DUOX2, KITLG, ZG16, KLF13, VWA7, PSMB3, CHPF2, C5AR1, PARK7, TRAF2, HCN2, KRT3, IL6, MOS, CCL4,
CACNA2D2, NOX1, CTR9, TARBP1, CTIF, PITPNM3, CUL9, LRP5, MAGI1, ASGR1, KCNA5, ZFAND3, DUSP2, PSKH1, IL13, GDF2, LRP1B, RING1, SH3GLB2, CREB1, CXCL11, HAND2, A4GALT, TRPM8, CD38,
CLCA4, FOXA2, NPPA, ARFIP2, DHX58, PGC, LMNA, AMPD3, ATP5F1B, LRBA, ABTB2, NRTN, RHBG, KBTBD4, SERBP1, SCAMP3, BAAT, COL9A1, OTULINL, OSGIN1, NUP153, LSM14B, TPD52, SOX5, SLC25A13,
FAU, TMSB4Y, FXYD1, TTR, KIAA0319, ITGA8, ZNF80, DPT, FBXW7, TTPA, ROBO4, HGFAC, APOA2, CCL20, GLO1, PROX1, GLCE, TOR1B, NR4A2, MPIG6B, CES1, GAMT, NUBP2, DVL1, NGRN,
GPR132, ZBTB10, DUSP26, SERPINA4, RGS5, CHRD, CDK5R2, VGF, PDE6A, ZNF76, ICAM4, ONECUT2, MEP1A, SGSM3, PKIA, PDE6H, GAD1, TCAP, AGR2, ATP5F1A, GPR68, PLD3, INPP4A, SEPTIN4, TPPP3,
GNB3, ZFY, SPG11, USP47, DOHH, PCYT1B, CSE1L, EIF4H, ZFHX4, CNTFR, CXCL10, CRY2, SNTA1, ARAP1, TRAF3, COL11A2, FOXC2, SS18L1, RPH3AL, SOX11, RITA1, DNASE1, PUS7, SLC37A4, EPB41L4B,
CD74, CXCR6, SEMA3D, LTBP4, CD46, GIMAP6, B4GALT6, ACHE, ATP1B3, ENTPD5, REPIN1, SYMPK, CACNA1G, SOCS3, CTNNBL1, AANAT, DHX9, ATP7B, NHERF2, MDH2, ENAH, POLE, EIF4G2, G3BP2, POLR2D,
MAP2K4

Gene list: BRD-K55606442
